# CPC004 MCF7 6H-amsacrine-10.0

Organism: Homo sapiens
Source: Enrichr library LINCS L1000 Chem Pert
Set type: genes differentially expressed after treatment with a drug or compound
Resource: https://clue.io/

Up-regulated or higher (86):
- ABCC5 (ATP binding cassette subfamily C member 5)
- ADAP2 (ArfGAP with dual PH domains 2)
- ADH5 (alcohol dehydrogenase 5 (class III), chi polypeptide)
- ALDH3A2 (aldehyde dehydrogenase 3 family member A2)
- ANXA11 (annexin A11)
- AOX1 (aldehyde oxidase 1)
- AP1M2 (adaptor related protein complex 1 subunit mu 2)
- APOE (apolipoprotein E)
- AQP7 (aquaporin 7)
- ARL4A (ARF like GTPase 4A)
- ARPC2 (actin related protein 2/3 complex subunit 2)
- ASB4 (ankyrin repeat and SOCS box containing 4)
- ATP2B1 (ATPase plasma membrane Ca2+ transporting 1)
- ATP2B2 (ATPase plasma membrane Ca2+ transporting 2)
- CA3 (carbonic anhydrase 3)
- CAPZA2 (capping actin protein of muscle Z-line subunit alpha 2)
- CCDC177 (coiled-coil domain containing 177)
- CDC42EP4 (CDC42 effector protein 4)
- CDH8 (cadherin 8)
- CEP83 (centrosomal protein 83)
- CHMP7 (charged multivesicular body protein 7)
- CHP2 (calcineurin like EF-hand protein 2)
- COL4A3 (collagen type IV alpha 3 chain)
- COMMD8 (COMM domain containing 8)
- CRY2 (cryptochrome circadian regulator 2)
- DDB2 (damage specific DNA binding protein 2)
- DDIT4 (DNA damage inducible transcript 4)
- DDX28 (DEAD-box helicase 28)
- DGCR6L (DiGeorge syndrome critical region gene 6 like)
- DR1 (down-regulator of transcription 1)
- DTX2 (deltex E3 ubiquitin ligase 2)
- ELAVL2 (ELAV like RNA binding protein 2)
- ENC1 (ectodermal-neural cortex 1)
- ESR1 (estrogen receptor 1)
- FAM163A (family with sequence similarity 163 member A)
- FBXO24 (F-box protein 24)
- FDX1 (ferredoxin 1)
- FOXC2 (forkhead box C2)
- FOXN1 (forkhead box N1)
- FXN (frataxin)
- GDF10 (growth differentiation factor 10)
- GNL3L (G protein nucleolar 3 like)
- GYS1 (glycogen synthase 1)
- H2BC8 (H2B clustered histone 8)
- HEBP1 (heme binding protein 1)
- HLF (HLF transcription factor, PAR bZIP family member)
- HLTF (helicase like transcription factor)
- IFNW1 (interferon omega 1)
- IL21R (interleukin 21 receptor)
- ITCH (itchy E3 ubiquitin protein ligase)
- JAKMIP2 (janus kinase and microtubule interacting protein 2)
- JPT2 (Jupiter microtubule associated homolog 2)
- KCND3 (potassium voltage-gated channel subfamily D member 3)
- LOXL1 (lysyl oxidase like 1)
- MBNL2 (muscleblind like splicing regulator 2)
- MYO1F (myosin IF)
- NOSIP (nitric oxide synthase interacting protein)
- NR1H2 (nuclear receptor subfamily 1 group H member 2)
- NR2E3 (nuclear receptor subfamily 2 group E member 3)
- NUP214 (nucleoporin 214)
- OR7A5 (olfactory receptor family 7 subfamily A member 5)
- PGGT1B (protein geranylgeranyltransferase type I subunit beta)
- POLR1HASP (POLR1H antisense, pseudogene)
- PPFIBP2 (PPFIB scaffold protein 2)
- PSMB10 (proteasome 20S subunit beta 10)
- RTN3 (reticulon 3)
- SH3BP5 (SH3 domain binding protein 5)
- STK38 (serine/threonine kinase 38)
- STXBP1 (syntaxin binding protein 1)
- SUGCT (succinyl-CoA:glutarate-CoA transferase)
- TBC1D1 (TBC1 domain family member 1)
- TBC1D9B (TBC1 domain family member 9B)
- TMEM106C (transmembrane protein 106C)
- TMEM59L (transmembrane protein 59 like)
- UBQLN2 (ubiquilin 2)
- WASHC3 (WASH complex subunit 3)
- ZNF148 (zinc finger protein 148)
- ZNF329 (zinc finger protein 329)
- ZNF83 (zinc finger protein 83)
- ZNF839 (zinc finger protein 839)
- ZNF84 (zinc finger protein 84)
- ZNF93 (zinc finger protein 93)
- ZNHIT1 (zinc finger HIT-type containing 1)
- ZNRF4 (zinc and ring finger 4)
- ZP2 (zona pellucida glycoprotein 2)
- ZRSR2 (zinc finger CCCH-type, RNA binding motif and serine/arginine rich 2)

Down-regulated or lower (88):
- ABCC8 (ATP binding cassette subfamily C member 8)
- ACHE (acetylcholinesterase (Yt blood group))
- ACOT13 (acyl-CoA thioesterase 13)
- ACTL7B (actin like 7B)
- ACTL8 (actin like 8)
- ANKRD27 (ankyrin repeat domain 27)
- ANXA5 (annexin A5)
- AOPEP (aminopeptidase O (putative))
- AP3S2 (adaptor related protein complex 3 subunit sigma 2)
- APAF1 (apoptotic peptidase activating factor 1)
- APPBP2 (amyloid beta precursor protein binding protein 2)
- AQP1 (aquaporin 1 (Colton blood group))
- ARHGAP25 (Rho GTPase activating protein 25)
- ARHGDIB (Rho GDP dissociation inhibitor beta)
- ARHGEF40 (Rho guanine nucleotide exchange factor 40)
- ARID1A (AT-rich interaction domain 1A)
- ARMC8 (armadillo repeat containing 8)
- ASB1 (ankyrin repeat and SOCS box containing 1)
- ATP5MJ (ATP synthase membrane subunit j)
- ATP9A (ATPase phospholipid transporting 9A)
- BAD (BCL2 associated agonist of cell death)
- CAPNS1 (calpain small subunit 1)
- CAPRIN1 (cell cycle associated protein 1)
- CASP10 (caspase 10)
- CCDC33 (coiled-coil domain containing 33)
- CCDC40 (coiled-coil domain 40 molecular ruler complex subunit)
- CD47 (CD47 molecule)
- CD6 (CD6 molecule)
- CDH18 (cadherin 18)
- CDKL5 (cyclin dependent kinase like 5)
- CGREF1 (cell growth regulator with EF-hand domain 1)
- CHD3 (chromodomain helicase DNA binding protein 3)
- CHD7 (chromodomain helicase DNA binding protein 7)
- CHIC2 (cysteine rich hydrophobic domain 2)
- CIAO3 (cytosolic iron-sulfur assembly component 3)
- CLDN9 (claudin 9)
- CNTLN (centlein)
- CNTNAP1 (contactin associated protein 1)
- COA1 (cytochrome c oxidase assembly factor 1)
- COL4A6 (collagen type IV alpha 6 chain)
- COL5A1 (collagen type V alpha 1 chain)
- COMT (catechol-O-methyltransferase)
- CRB1 (crumbs cell polarity complex component 1)
- CRELD1 (CRELD disulfide isomerase 1)
- CRHR1 (corticotropin releasing hormone receptor 1)
- CRHR2 (corticotropin releasing hormone receptor 2)
- CSNK1G1 (casein kinase 1 gamma 1)
- DAXX (death domain associated protein)
- DBN1 (drebrin 1)
- DEGS1 (delta 4-desaturase, sphingolipid 1)
- DENR (density regulated re-initiation and release factor)
- DKK3 (dickkopf Wnt signaling pathway inhibitor 3)
- DSP (desmoplakin)
- EBP (EBP cholestenol delta-isomerase)
- EED (embryonic ectoderm development)
- EIF4G1 (eukaryotic translation initiation factor 4 gamma 1)
- ELK4 (ETS transcription factor ELK4)
- ELMO1 (engulfment and cell motility 1)
- FAM215A (family with sequence similarity 215 member A)
- FERMT2 (FERM domain containing kindlin 2)
- FRAT2 (FRAT regulator of Wnt signaling pathway 2)
- FUBP1 (far upstream element binding protein 1)
- GFI1B (growth factor independent 1B transcriptional repressor)
- GK (glycerol kinase)
- GPATCH3 (G-patch domain containing 3)
- GPD2 (glycerol-3-phosphate dehydrogenase 2)
- GPR161 (G protein-coupled receptor 161)
- GPR25 (G protein-coupled receptor 25)
- GTF2A1 (general transcription factor IIA subunit 1)
- GTF2H5 (general transcription factor IIH subunit 5)
- GTPBP4 (GTP binding protein 4)
- GUCA2B (guanylate cyclase activator 2B)
- HROB (homologous recombination factor with OB-fold)
- ITGB5 (integrin subunit beta 5)
- LRP10 (LDL receptor related protein 10)
- LSR (lipolysis stimulated lipoprotein receptor)
- MYL9 (myosin light chain 9)
- NALF2 (NALCN channel auxiliary factor 2)
- NGRN (neugrin, neurite outgrowth associated)
- OXCT1 (3-oxoacid CoA-transferase 1)
- PRUNE1 (prune exopolyphosphatase 1)
- PSME2 (proteasome activator subunit 2)
- RPN1 (ribophorin I)
- SKIC2 (SKI2 subunit of superkiller complex)
- STAT5B (signal transducer and activator of transcription 5B)
- TFDP1 (transcription factor Dp-1)
- TIMM17B (translocase of inner mitochondrial membrane 17B)
- ZC2HC1C (zinc finger C2HC-type containing 1C)
